Organism: Homo sapiens
Source: ChEA3 benchmark signatures
Content: genes that go down after a single transcription factor is knocked out, knocked down or overexpressed (GEO study)

Genes (346):
A1CF, ABCC6, ABCC6P1, ABHD12, ABHD14B, ABHD15, ABRACL, ACAD11, ADO, AIG1, AKR1D1, AKTIP, ALDH4A1, ALDH8A1, ALG3, ANAPC1, ANKRD52, ANKRD54, ANKS4B, ANXA4, ANXA5, AP1M2, APOA5, AQP11, ART4,
ASB13, ASS1, ATAD3B, ATG2A, ATG9A, ATP6V1D, BABAM2, BCL7B, BECN1, BLOC1S4, BNIP3L, BOD1, BRMS1, BST2, BTBD1, BTBD2, C1RL, CA5A, CA9, CAPNS1, CARD9, CCDC6, CCDC92, CCR6, CCS,
CDC42, CDH1, CDHR2, CDK12, CENPB, CERK, CES2, CETN2, CHMP6, CHST9, CIDEB, CIDEC, CLGN, CLIC3, CLU, COBL, COPG1, COQ10A, COQ10B, CPN2, CPPED1, CPS1, CRYAA, CRYBB2, CRYL1,
CSK, CTBP1, CYP3A5, DBNDD1, DCPS, DGAT1, DHRS3, DIO1, DMTN, DNASE1L1, DPH3, DPP4, DR1, EHHADH, EIF2AK1, EIPR1, EMC2, EPS8L2, ERCC1, ERLIN1, ERP27, ESYT1, FAM220A, FAM229B, FAM3B,
FAM85A, FAM86B1, FBXW4, FIBP, FMR1, FNDC4, G6PD, GCDH, GFUS, GIPC2, GJB1, GLCE, GLYR1, GMPR2, GOLGB1, GPAM, GPN1, GPR35, GSDME, GSTA1, GUF1, GYS1, H3C10, HCFC1R1, HDHD3,
HKDC1, HMG20B, HOGA1, HPN, HYAL1, IDH3G, IGSF1, IL18, IMPA2, IRF3, ISM2, IVD, JOSD1, JPT1, JUP, KANK4, KDELR3, KIAA0319L, KLHL36, KRCC1, KTI12, LBX2-AS1, LCN15, LCP1, LEAP2,
LGALS2, LINC01003, LIPC, LLGL2, LOX, LRRC61, LRRN4, LSS, LYRM7, MAGED1, MAK16, MAL2, MAN2B2, METTL22, MFSD1, MFSD12, MGRN1, MISP, MLST8, MMUT, MOB2, MOGAT2, MON1A, MON1B, MOSPD3,
MPND, MPP1, MPPE1, MREG, MRPL17, MRPL51, MSTO1, MT1E, MT1F, MT1M, MTFR1, MTTP, MXI1, MYD88, MYH9, MYORG, NAT8, NBL1, NDUFAF3, NELFB, NETO2, NEURL2, NFKBIA, NFKBIZ, NGEF,
NHERF1, NINJ1, NOA1, NPLOC4, NPTXR, NQO2, NR2C2AP, NRBP2, OAZ1, OPLAH, ORAI1, ORAI3, P2RY8, PAK4, PCGF5, PCK2, PCYT1B, PDZK1, PGAM1, PHGDH, PHYH, PIGZ, PIP5K1C, PIPOX, PLA2G12B,
PLAC8, PLPP6, PLSCR3, PMM2, PPP1R16A, PPP2CA, PRAP1, PRCC, PRODH2, PRR15, PRRC1, PSENEN, PSMG1, PUSL1, QPCT, RAB5C, RABAC1, RABL2A, RBCK1, RBKS, RBP5, REEP3, REEP4, REEP6, RETREG2,
RFNG, RFX5, RGN, RGP1, RHBG, RIPK2, RNF26, RNF44, RPS6KA1, RWDD2B, SAA4, SAMHD1, SCAMP4, SCN1B, SEC16A, SELENOT, SEPHS2, SERPINA10, SERPINA6, SERPINC1, SERPIND1, SGK2, SGSH, SHQ1, SIRT7,
SLC12A7, SLC13A5, SLC16A4, SLC25A20, SLC25A43, SLC25A44, SLC2A10, SLC2A6, SLC30A10, SLC39A4, SLC41A3, SLC43A1, SLC51A, SLC5A9, SLC7A9, SMIM1, SMIM24, SNAP47, SNX15, SNX3, SNX8, SOAT2, SPATA2, SSUH2, SSX2IP,
STXBP1, SULT2A1, SUMF1, SYNC, TBC1D8B, TCTA, THEM6, TIGD2, TLCD1, TM7SF2, TMED6, TMEM11, TMEM141, TMEM150A, TMEM214, TMEM263, TMEM37, TMEM45A, TMEM64, TMEM87B, TNIP2, TNNI2, TOGARAM1, TP53, TRIM74,
TSHZ1, TSPAN1, TTLL12, TTR, UBAP2, UBD, UCP2, UGT2A3, UPK3A, USP31, VMA22, VNN1, ZBED5-AS1, ZDHHC12, ZDHHC23, ZG16B, ZHX1, ZNF542P, ZNF57, ZNRD2, ZZZ3

Experiment: HNF4A KD HUMAN GSE29084 CREEDSID GENE 577 DOWN
